AA-07-BW60_0.1uM
Homo sapiens, Harmonizome dataset NIBR DRUG-seq U2OS MoA Box Gene Expression Profiles

Dose=0.1uM, Moclobemide, MAO-A Inhibitors targeting MAOA (Novartis, 4235)

Link: https://pubchem.ncbi.nlm.nih.gov/compound/4235
Set type: drug perturbation
Association: gene-drug perturbation associations by differential expression of gene following drug perturbation
Measurement: gene expression by RNA-seq

Increased expression (3):
- TIMM8B (translocase of inner mitochondrial membrane 8 homolog B)
- PFN1 (profilin 1)
- RPS28 (ribosomal protein S28)

Decreased expression (1):
- UBFD1 (ubiquitin family domain containing 1)
